Organism: Homo sapiens
Source: CM4AI KOLF21J CRISPRi Gene Perturbation Atlas, Harmonizome

Up-regulated genes (283):
ERCC5, ART1, BLTP2, ESPL1, UBA52, PNLIPRP1, GREP1, SMIM3, SYNRG, PRG2, TRADD, CEBPA, GDF6, CLRN1, ZNF804A, COL19A1, TPSB2, DNAJC5G, FAM151A, HDC, TECR, C1QL3, IDH3A, ICAM5, JMJD8,
POF1B, C13orf46, PNISR, SPDYE11, FAM241B, ERVV-1, MRPL35, MROH9, MAGI3, NLRP14, TPRX1, DNASE1L2, VSIR, METTL13, SH2D3C, MAP4K1, MMP12, FIGLA, FNDC11, PRB4, KIF20A, IGFBP1, TMPRSS3, LCN1, CLIP4,
CSPG4, TFB1M, SRP9, PLB1, ANGPTL8, CIDEA, TAS2R50, RUFY1, POU4F1, PABPC1L2B, AMDHD1, UNC45A, C2CD4B, FGFBP1, MFAP5, IFIT5, ASAH2, TNR, CSRP3, RFTN2, UBE2F, ASIC5, SAG, NKX2-2, GCNT3,
SPINK13, TBC1D26, CCDC187, CHD5, PGBD4, EPX, C1orf232, EDN3, ALPG, ITIH2, CASQ1, SPAG1, KCNH4, TAGLN3, PCDHGC4, ACRBP, DDX43, GGACT, C5orf58, ZC3H14, RPUSD2, SLC38A8, METAP1D, P4HTM, DNTT,
HPR, TMEM86A, WFDC11, PGLYRP2, IL23A, IGF2, ATG7, ZFAND5, VWC2L, DHRS9, CD1D, ST8SIA4, CATSPERH, PCDHGB3, UCN3, TRAPPC2, GLRX3, IFNK, ARHGAP36, RSPH4A, ALKBH6, ITK, FAM167A, SELENOK, CRYGS,
CNGB3, SPDYE6, PLA2G5, AMER3, B4GALNT4, CYBB, TTC12, SHISA8, HES3, ABL2, GRAPL, OR52E5, KHDC3L, HNF1A, MIP, MAN2A2, ALOX5AP, ARL14EPL, PSMA8, OR3A3, GADD45GIP1, TMEM191B, KDF1, C7orf57, IL6,
ARF6, GPR26, MC5R, EMC7, SAMD15, HIC1, SLC9A2, RLN2, MMP13, LITAFD, SHISA3, ZC3H11C, TIMM17B, ZNF688, SELENOM, SMIM41, RTL9, SNAI3, ZRANB2, PPP1R3G, ZPLD1, PRSS33, LYZL6, SPAG6, PRPH2,
ABCA4, RPRD1A, JPT1, IL12RB1, FMO2, ZMYM3, ADAMTSL2, GAL3ST2, KCNF1, SPACA9, LILRB3, SCT, OSR2, MEIS2, MAGEB1, COL20A1, TRPV6, KLHL33, APOA2, CNR2, C1QTNF2, PARD6A, LZTFL1, DCAF16, SNX31,
CXCL14, MEGF8, MUCL1, GOLGA6B, TOPAZ1, OR1B1, EFCAB3, GPR149, KLHL24, DYM, NABP1, B4GALT7, LEP, ABCC11, MYH2, FKBP1C, CDKN2B, TEKT1, ZMYND12, TAF7L, GCKR, APOBEC3A, CRX, MZB1, UGT1A1,
PDE11A, SH2D3A, ZNF723, CARD18, NWD1, GTSF1, ENTPD8, CFAP92, BATF, MAGIX, CA1, ZMYND10, ARID5A, CLEC4G, MPIG6B, SIAH2, C1orf146, ITGB4, CZIB, MAGEB17, CEMP1, OR51A7, MYADML2, CIMAP1D, MAG,
SCNN1G, NTF4, R3HDML, ACTR3C, PTGER3, MYF5, CD300E, CFC1, FCMR, PMP2, HCST, CES4A, CFAP97D2, C22orf31, VNN2, LGALS12, VXN, SULT6B1, PRODH, TSPAN19, BPIFB4, C2CD2, SLC6A18, EPHB3, VEGFD,
GALR3, ELAVL4, PRR15L, CD38, LY6S, HPD, BPIFB1, NDP

Silenced gene: HMOX2
